Gene list: LJP007 HA1E 24H-SB-525334-1.11
Species: Homo sapiens
Database: Enrichr library LINCS L1000 Chem Pert
Set type: genes differentially expressed after treatment with a drug or compound
Resource: https://clue.io/

Up-regulated or higher (26):
ALDH5A1, CLDN7, CLEC11A, COBL, DPP4, DUSP1, EREG, HBD, ID2, IFITM2, KAZN, LY6E, MAN2A1, NPY1R, NRGN, PAX8, PEG10, PEG3, PRKAG2, PRKAR2B, SPINT2, TJP2, TMT1A, TRAPPC6A, WEE1,
ZMYND8

Down-regulated or lower (93):
- ACKR3 (atypical chemokine receptor 3)
- ADGRG1 (adhesion G protein-coupled receptor G1)
- AIF1 (allograft inflammatory factor 1)
- ALDH1A3 (aldehyde dehydrogenase 1 family member A3)
- AMIGO2 (adhesion molecule with Ig like domain 2)
- ANXA4 (annexin A4)
- APOD (apolipoprotein D)
- BHLHE40 (basic helix-loop-helix family member e40)
- CADM1 (cell adhesion molecule 1)
- CALML3 (calmodulin like 3)
- CAVIN1 (caveolae associated protein 1)
- CCL19 (C-C motif chemokine ligand 19)
- CCL20 (C-C motif chemokine ligand 20)
- CD300A (CD300a molecule)
- COL11A1 (collagen type XI alpha 1 chain)
- COL5A1 (collagen type V alpha 1 chain)
- COMP (cartilage oligomeric matrix protein)
- CYP1B1 (cytochrome P450 family 1 subfamily B member 1)
- CYTH1 (cytohesin 1)
- DACT1 (dishevelled binding antagonist of beta catenin 1)
- DEPP1 (DEPP autophagy regulator 1)
- DERA (deoxyribose-phosphate aldolase)
- DPYSL3 (dihydropyrimidinase like 3)
- EDN1 (endothelin 1)
- EFEMP1 (EGF-like fibulin extracellular matrix protein 1)
- EFNB2 (ephrin B2)
- EPHB2 (EPH receptor B2)
- FABP7 (fatty acid binding protein 7)
- FBN1 (fibrillin 1)
- FEZ1 (fasciculation and elongation protein zeta 1)
- FOLR1 (folate receptor alpha)
- FOXF1 (forkhead box F1)
- FRZB (frizzled related protein)
- GATA6 (GATA binding protein 6)
- GGH (gamma-glutamyl hydrolase)
- GLIPR1 (GLI pathogenesis related 1)
- GPX2 (glutathione peroxidase 2)
- GPX3 (glutathione peroxidase 3)
- GRB10 (growth factor receptor bound protein 10)
- GSN (gelsolin)
- HES1 (hes family bHLH transcription factor 1)
- HMGCS2 (3-hydroxy-3-methylglutaryl-CoA synthase 2)
- IER3 (immediate early response 3)
- IFI27 (interferon alpha inducible protein 27)
- IGF1 (insulin like growth factor 1)
- IGFBP3 (insulin like growth factor binding protein 3)
- IL32 (interleukin 32)
- IPO13 (importin 13)
- ITGAV (integrin subunit alpha V)
- JAG1 (jagged canonical Notch ligand 1)
- JCHAIN (joining chain of multimeric IgA and IgM)
- JMJD6 (jumonji domain containing 6, arginine demethylase and lysine hydroxylase)
- LCP1 (lymphocyte cytosolic protein 1)
- LMCD1 (LIM and cysteine rich domains 1)
- LTBP2 (latent transforming growth factor beta binding protein 2)
- LUM (lumican)
- MAGEA3 (MAGE family member A3)
- MEIS2 (Meis homeobox 2)
- MFAP2 (microfibril associated protein 2)
- MMP2 (matrix metallopeptidase 2)
- MYO1B (myosin IB)
- NDRG1 (N-myc downstream regulated 1)
- PALLD (palladin, cytoskeletal associated protein)
- PECAM1 (platelet and endothelial cell adhesion molecule 1)
- PIPOX (pipecolic acid and sarcosine oxidase)
- PLOD2 (procollagen-lysine,2-oxoglutarate 5-dioxygenase 2)
- PLS3 (plastin 3)
- PMEPA1 (prostate transmembrane protein, androgen induced 1)
- PRELP (proline and arginine rich end leucine rich repeat protein)
- PRKCH (protein kinase C eta)
- PTGER4 (prostaglandin E receptor 4)
- PTGIS (prostaglandin I2 synthase)
- RGS5 (regulator of G protein signaling 5)
- RNASE1 (ribonuclease A family member 1, pancreatic)
- SCD (stearoyl-CoA desaturase)
- SEMA3C (semaphorin 3C)
- SERPINE1 (serpin family E member 1)
- SLC19A2 (solute carrier family 19 member 2)
- SLC7A7 (solute carrier family 7 member 7)
- SNX7 (sorting nexin 7)
- SORBS3 (sorbin and SH3 domain containing 3)
- SPAG4 (sperm associated antigen 4)
- SRD5A1 (steroid 5 alpha-reductase 1)
- STK38L (serine/threonine kinase 38 like)
- SULF1 (sulfatase 1)
- TENT4A (terminal nucleotidyltransferase 4A)
- TGFB1I1 (transforming growth factor beta 1 induced transcript 1)
- TGFBI (transforming growth factor beta induced)
- TM9SF3 (transmembrane 9 superfamily member 3)
- TMEM45A (transmembrane protein 45A)
- TNS3 (tensin 3)
- TPM1 (tropomyosin 1)
- TUBA4A (tubulin alpha 4a)
